Organism: Homo sapiens
Source: Harmonizome dataset Tahoe Therapeutics Tahoe 100M Perturbation Atlas
Set type: drug perturbation
Association: gene-drug perturbation associations by differential expression of gene following drug perturbation
Measurement: gene expression by RNA-seq

Increased expression (100):
- FN1 (fibronectin 1)
- FNDC3B (fibronectin type III domain containing 3B)
- HIF1A (hypoxia inducible factor 1 subunit alpha)
- CENPF (centromere protein F)
- PGK1 (phosphoglycerate kinase 1)
- ZNF292 (zinc finger protein 292)
- DCBLD2 (discoidin, CUB and LCCL domain containing 2)
- PTPN14 (protein tyrosine phosphatase non-receptor type 14)
- ATP13A3 (ATPase 13A3)
- KMT2E (lysine methyltransferase 2E (inactive))
- ECT2 (epithelial cell transforming 2)
- CD44 (CD44 molecule (IN blood group))
- PALM2AKAP2 (PALM2 and AKAP2 fusion)
- MSN (moesin)
- GSK3B (glycogen synthase kinase 3 beta)
- MYH9 (myosin heavy chain 9)
- TFG (trafficking from ER to golgi regulator)
- XPO1 (exportin 1)
- TGM2 (transglutaminase 2)
- POTEF (POTE ankyrin domain family member F)
- LRRFIP2 (LRR binding FLII interacting protein 2)
- GPCPD1 (glycerophosphocholine phosphodiesterase 1)
- DIAPH3 (diaphanous related formin 3)
- UBR5 (ubiquitin protein ligase E3 component n-recognin 5)
- PTBP2 (polypyrimidine tract binding protein 2)
- ZFAND6 (zinc finger AN1-type containing 6)
- ZNF148 (zinc finger protein 148)
- CDCP1 (CUB domain containing protein 1)
- MKI67 (marker of proliferation Ki-67)
- UBA6 (ubiquitin like modifier activating enzyme 6)
- ATP2B1 (ATPase plasma membrane Ca2+ transporting 1)
- YEATS2 (YEATS domain containing 2)
- KDM6A (lysine demethylase 6A)
- NRIP1 (nuclear receptor interacting protein 1)
- THBS1 (thrombospondin 1)
- SMC4 (structural maintenance of chromosomes 4)
- WWTR1 (WW domain containing transcription regulator 1)
- RAD23B (RAD23 nucleotide excision repair protein B)
- ITGB1 (integrin subunit beta 1)
- NUP58 (nucleoporin 58)
- PUM2 (pumilio RNA binding family member 2)
- BCLAF1 (BCL2 associated transcription factor 1)
- TOP2A (DNA topoisomerase II alpha)
- FKBP1A (FKBP prolyl isomerase 1A)
- NAV2 (neuron navigator 2)
- SOD2 (superoxide dismutase 2)
- CTNNB1 (catenin beta 1)
- TXNRD1 (thioredoxin reductase 1)
- USP9X (ubiquitin specific peptidase 9 X-linked)
- SPRED1 (sprouty related EVH1 domain containing 1)
- WAC (WW domain containing adaptor with coiled-coil)
- ANKRD28 (ankyrin repeat domain 28)
- ASPM (assembly factor for spindle microtubules)
- ITGAV (integrin subunit alpha V)
- AFAP1 (actin filament associated protein 1)
- GOLGA4 (golgin A4)
- DHX15 (DEAH-box helicase 15)
- NCKAP1 (NCK associated protein 1)
- OGT (O-linked N-acetylglucosamine (GlcNAc) transferase)
- NAMPT (nicotinamide phosphoribosyltransferase)
- PDE4D (phosphodiesterase 4D)
- RNF145 (ring finger protein 145)
- PHC2 (polyhomeotic homolog 2)
- ARHGAP11A (Rho GTPase activating protein 11A)
- HNRNPDL (heterogeneous nuclear ribonucleoprotein D like)
- PDPK1 (3-phosphoinositide dependent protein kinase 1)
- FLNB (filamin B)
- PIAS1 (protein inhibitor of activated STAT 1)
- EEF2 (eukaryotic translation elongation factor 2)
- CKAP5 (cytoskeleton associated protein 5)
- CLTC (clathrin heavy chain)
- ATP2C1 (ATPase secretory pathway Ca2+ transporting 1)
- ITCH (itchy E3 ubiquitin protein ligase)
- KIF4A (kinesin family member 4A)
- TMEM39A (transmembrane protein 39A)
- HSP90AB1 (heat shock protein 90 alpha family class B member 1)
- NCAM1 (neural cell adhesion molecule 1)
- ACTR3 (actin related protein 3)
- SNAP25 (synaptosome associated protein 25)
- RAB8B (RAB8B, member RAS oncogene family)
- SMAD3 (SMAD family member 3)
- MYO1B (myosin IB)
- AFDN (afadin, adherens junction formation factor)
- CKAP2L (cytoskeleton associated protein 2L)
- FXR1 (FMR1 autosomal homolog 1)
- EIF4G2 (eukaryotic translation initiation factor 4 gamma 2)
- U2SURP (U2 snRNP associated SURP domain containing)
- PCBP2 (poly(rC) binding protein 2)
- DSCAM (DS cell adhesion molecule)
- STRN3 (striatin 3)
- SGO2 (shugoshin 2)
- LUC7L3 (LUC7 like 3 pre-mRNA splicing factor)
- HNRNPA1 (heterogeneous nuclear ribonucleoprotein A1)
- PPP2R2A (protein phosphatase 2 regulatory subunit Balpha)
- CKAP2 (cytoskeleton associated protein 2)
- PPME1 (protein phosphatase methylesterase 1)
- MLLT10 (MLLT10 histone lysine methyltransferase DOT1L cofactor)
- WSB1 (WD repeat and SOCS box containing 1)
- PHC3 (polyhomeotic homolog 3)
- MATR3 (matrin 3)

Decreased expression (100):
- VIM (vimentin)
- HSPA5 (heat shock protein family A (Hsp70) member 5)
- GAPDH (glyceraldehyde-3-phosphate dehydrogenase)
- HSP90B1 (heat shock protein 90 beta family member 1)
- CDH13 (cadherin 13)
- HLA-B (major histocompatibility complex, class I, B)
- FTL (ferritin light chain)
- COL1A1 (collagen type I alpha 1 chain)
- TIMP3 (TIMP metallopeptidase inhibitor 3)
- COL1A2 (collagen type I alpha 2 chain)
- ITPR1 (inositol 1,4,5-trisphosphate receptor type 1)
- PSD3 (pleckstrin and Sec7 domain containing 3)
- CXCL8 (C-X-C motif chemokine ligand 8)
- EGR1 (early growth response 1)
- MT2A (metallothionein 2A)
- ABL2 (ABL proto-oncogene 2, non-receptor tyrosine kinase)
- EXT1 (exostosin glycosyltransferase 1)
- LOXL2 (lysyl oxidase like 2)
- TGFBI (transforming growth factor beta induced)
- SP100 (SP100 nuclear body protein)
- NAV1 (neuron navigator 1)
- AGAP1 (ArfGAP with GTPase domain, ankyrin repeat and PH domain 1)
- TENT5A (terminal nucleotidyltransferase 5A)
- COL6A2 (collagen type VI alpha 2 chain)
- SLIT2 (slit guidance ligand 2)
- B2M (beta-2-microglobulin)
- RPLP1 (ribosomal protein lateral stalk subunit P1)
- RAB7A (RAB7A, member RAS oncogene family)
- TMSB10 (thymosin beta 10)
- RALY (RALY heterogeneous nuclear ribonucleoprotein)
- IER3 (immediate early response 3)
- PARP14 (poly(ADP-ribose) polymerase family member 14)
- IGFBP3 (insulin like growth factor binding protein 3)
- TPT1 (tumor protein, translationally-controlled 1)
- PTMA (prothymosin alpha)
- ANXA2 (annexin A2)
- MARCKS (myristoylated alanine rich protein kinase C substrate)
- COL5A1 (collagen type V alpha 1 chain)
- RRBP1 (ribosome binding protein 1)
- HDLBP (high density lipoprotein binding protein)
- H1-0 (H1.0 linker histone)
- SPARC (secreted protein acidic and cysteine rich)
- HLA-A (major histocompatibility complex, class I, A)
- TMEM178B (transmembrane protein 178B)
- ARL4C (ARF like GTPase 4C)
- S100A10 (S100 calcium binding protein A10)
- LOC102724023 (glutamine amidotransferase class 1 domain containing 3B)
- ZSWIM6 (zinc finger SWIM-type containing 6)
- HDAC9 (histone deacetylase 9)
- SERPINE2 (serpin family E member 2)
- ZC3HAV1 (zinc finger CCCH-type containing, antiviral 1)
- IFIH1 (interferon induced with helicase C domain 1)
- RPL35A (ribosomal protein L35a)
- LMNA (lamin A/C)
- FOSB (FosB proto-oncogene, AP-1 transcription factor subunit)
- GRB10 (growth factor receptor bound protein 10)
- TNS3 (tensin 3)
- BZW2 (basic leucine zipper and W2 domains 2)
- KCNMA1 (potassium calcium-activated channel subfamily M alpha 1)
- PDIA3 (protein disulfide isomerase family A member 3)
- RPS8 (ribosomal protein S8)
- IFI16 (interferon gamma inducible protein 16)
- RABGEF1 (RAB guanine nucleotide exchange factor 1)
- MAGI2 (membrane associated guanylate kinase, WW and PDZ domain containing 2)
- SQSTM1 (sequestosome 1)
- ACTG1 (actin gamma 1)
- CAVIN1 (caveolae associated protein 1)
- JUN (Jun proto-oncogene, AP-1 transcription factor subunit)
- INHBA (inhibin subunit beta A)
- ADM (adrenomedullin)
- CADM1 (cell adhesion molecule 1)
- UBC (ubiquitin C)
- PPIB (peptidylprolyl isomerase B)
- INTS6 (integrator complex subunit 6)
- LGALS1 (galectin 1)
- LPCAT2 (lysophosphatidylcholine acyltransferase 2)
- DIP2C (DIP2 acetate--CoA ligase C (putative))
- SERPINE1 (serpin family E member 1)
- EGFR (epidermal growth factor receptor)
- PFKFB4 (6-phosphofructo-2-kinase/fructose-2,6-biphosphatase 4)
- PLOD2 (procollagen-lysine,2-oxoglutarate 5-dioxygenase 2)
- ZBTB38 (zinc finger and BTB domain containing 38)
- HERC4 (HECT and RLD domain containing E3 ubiquitin protein ligase 4)
- GNAS (GNAS complex locus)
- RPS21 (ribosomal protein S21)
- MYO1E (myosin IE)
- IFITM3 (interferon induced transmembrane protein 3)
- HLA-C (major histocompatibility complex, class I, C)
- CALR (calreticulin)
- RPS19 (ribosomal protein S19)
- RND3 (Rho family GTPase 3)
- FHIT (fragile histidine triad diadenosine triphosphatase)
- IFRD1 (interferon related developmental regulator 1)
- SCD (stearoyl-CoA desaturase)
- JARID2 (jumonji and AT-rich interaction domain containing 2)
- MYDGF (myeloid derived growth factor)
- NABP1 (nucleic acid binding protein 1)
- RPL8 (ribosomal protein L8)
- P4HA2 (prolyl 4-hydroxylase subunit alpha 2)
- S100A9 (S100 calcium binding protein A9)

Gene set: Doxycycline (monohydrate)_RPMI-7951
Doxycycline (monohydrate) perturbation in RPMI-7951 cell line (Tahoe Therapeutics)
